Organism: Homo sapiens
Source: Enrichr library LINCS L1000 Chem Pert
Set type: genes differentially expressed after treatment with a drug or compound
Resource: https://clue.io/

Up-regulated or higher (148):
- AASS (aminoadipate-semialdehyde synthase)
- ABCA4 (ATP binding cassette subfamily A member 4)
- ABCA5 (ATP binding cassette subfamily A member 5)
- ABCA6 (ATP binding cassette subfamily A member 6)
- ABCC5 (ATP binding cassette subfamily C member 5)
- ABI2 (abl interactor 2)
- ABR (ABR activator of RhoGEF and GTPase)
- ACVR1 (activin A receptor type 1)
- ADCY2 (adenylate cyclase 2)
- AKR1B1 (aldo-keto reductase family 1 member B)
- AKT1 (AKT serine/threonine kinase 1)
- ALDH3A2 (aldehyde dehydrogenase 3 family member A2)
- ALG8 (ALG8 alpha-1,3-glucosyltransferase)
- AMPD3 (adenosine monophosphate deaminase 3)
- APC2 (APC regulator of Wnt signaling pathway 2)
- APMAP (adipocyte plasma membrane associated protein)
- APOE (apolipoprotein E)
- APOF (apolipoprotein F)
- AQP1 (aquaporin 1 (Colton blood group))
- ARHGAP19 (Rho GTPase activating protein 19)
- ARHGAP22 (Rho GTPase activating protein 22)
- ARHGAP35 (Rho GTPase activating protein 35)
- ATXN2L (ataxin 2 like)
- AURKA (aurora kinase A)
- BAP1 (BRCA1 associated deubiquitinase 1)
- BECN1 (beclin 1)
- BFSP1 (beaded filament structural protein 1)
- BIRC2 (baculoviral IAP repeat containing 2)
- BRAP (BRCA1 associated protein)
- BTF3P11 (basic transcription factor 3 pseudogene 11)
- C5 (complement C5)
- CA3 (carbonic anhydrase 3)
- CACNA1G (calcium voltage-gated channel subunit alpha1 G)
- CALM3 (calmodulin 3)
- CAP1 (cyclase associated actin cytoskeleton regulatory protein 1)
- CAP2 (cyclase associated actin cytoskeleton regulatory protein 2)
- CAPN10 (calpain 10)
- CARHSP1 (calcium regulated heat stable protein 1)
- CASC3 (CASC3 exon junction complex subunit)
- CASP10 (caspase 10)
- CASP5 (caspase 5)
- CBLL1 (Cbl proto-oncogene like 1)
- CCDC144A (coiled-coil domain containing 144A)
- CCDC6 (coiled-coil domain containing 6)
- CCL25 (C-C motif chemokine ligand 25)
- CCND1 (cyclin D1)
- CCR9 (C-C motif chemokine receptor 9)
- CDC40 (cell division cycle 40)
- CDC42EP1 (CDC42 effector protein 1)
- CDC5L (cell division cycle 5 like)
- CDK12 (cyclin dependent kinase 12)
- CDKN2D (cyclin dependent kinase inhibitor 2D)
- CDKN3 (cyclin dependent kinase inhibitor 3)
- CEP170 (centrosomal protein 170)
- CEP57 (centrosomal protein 57)
- CEP72 (centrosomal protein 72)
- CEP76 (centrosomal protein 76)
- CLEC4A (C-type lectin domain family 4 member A)
- CLN8 (CLN8 transmembrane ER and ERGIC protein)
- CNMD (chondromodulin)
- COLGALT2 (collagen beta(1-O)galactosyltransferase 2)
- CPD (carboxypeptidase D)
- CTBP2 (C-terminal binding protein 2)
- DARS1 (aspartyl-tRNA synthetase 1)
- DCAF11 (DDB1 and CUL4 associated factor 11)
- DCAF6 (DDB1 and CUL4 associated factor 6)
- DLEC1 (DLEC1 cilia and flagella associated protein)
- DTX2 (deltex E3 ubiquitin ligase 2)
- DTX3 (deltex E3 ubiquitin ligase 3)
- EDA (ectodysplasin A)
- EIF5B (eukaryotic translation initiation factor 5B)
- EPM2A (EPM2A glucan phosphatase, laforin)
- EPOR (erythropoietin receptor)
- ERAL1 (Era like 12S mitochondrial rRNA chaperone 1)
- ERG (ETS transcription factor ERG)
- FAIM (Fas apoptotic inhibitory molecule)
- FAM13B (family with sequence similarity 13 member B)
- FBXO11 (F-box protein 11)
- FLJ42627 (uncharacterized LOC645644)
- FOXN3 (forkhead box N3)
- FOXRED2 (FAD dependent oxidoreductase domain containing 2)
- GABRB3 (gamma-aminobutyric acid type A receptor subunit beta3)
- GADD45B (growth arrest and DNA damage inducible beta)
- GAL3ST1 (galactose-3-O-sulfotransferase 1)
- GAPVD1 (GTPase activating protein and VPS9 domains 1)
- GHR (growth hormone receptor)
- GNL3L (G protein nucleolar 3 like)
- GOLGA2 (golgin A2)
- GPATCH1 (G-patch domain containing 1)
- GPC4 (glypican 4)
- GRN (granulin precursor)
- GTF2H3 (general transcription factor IIH subunit 3)
- GUF1 (GTP binding elongation factor GUF1)
- GZMA (granzyme A)
- H2AX (H2A.X variant histone)
- HECW1 (HECT, C2 and WW domain containing E3 ubiquitin protein ligase 1)
- HEMK1 (HemK methyltransferase 1, mitochondrial release factors N(5)-glutamine)
- HIGD2A (HIG1 hypoxia inducible domain family member 2A)
- HNRNPAB (heterogeneous nuclear ribonucleoprotein A/B)
- HOMER2 (homer scaffold protein 2)
- HUS1 (HUS1 checkpoint clamp component)
- IFNW1 (interferon omega 1)
- IFT122 (intraflagellar transport 122)
- INF2 (inverted formin 2)
- ITGA7 (integrin subunit alpha 7)
- ITGB1BP1 (integrin subunit beta 1 binding protein 1)
- JPT2 (Jupiter microtubule associated homolog 2)
- KBTBD2 (kelch repeat and BTB domain containing 2)
- KIR2DS5 (killer cell immunoglobulin like receptor, two Ig domains and short cytoplasmic tail 5)
- KRT10 (keratin 10)
- LSM14A (LSM14A mRNA processing body assembly factor)
- MNAT1 (MNAT1 component of CDK activating kinase)
- MPC2 (mitochondrial pyruvate carrier 2)
- MTERF3 (mitochondrial transcription termination factor 3)
- NKAPD1 (NKAP domain containing 1)
- NOSIP (nitric oxide synthase interacting protein)
- NR0B1 (nuclear receptor subfamily 0 group B member 1)
- NR0B2 (nuclear receptor subfamily 0 group B member 2)
- OAT (ornithine aminotransferase)
- OR7A5 (olfactory receptor family 7 subfamily A member 5)
- PAX4 (paired box 4)
- PGGT1B (protein geranylgeranyltransferase type I subunit beta)
- PLCE1 (phospholipase C epsilon 1)
- PLK1 (polo like kinase 1)
- PLS1 (plastin 1)
- PPP1CC (protein phosphatase 1 catalytic subunit gamma)
- PSME4 (proteasome activator subunit 4)
- PSMG1 (proteasome assembly chaperone 1)
- RAP1GAP (RAP1 GTPase activating protein)
- SEC23A (SEC23 homolog A, COPII component)
- SIRT3 (sirtuin 3)
- SLC27A3 (solute carrier family 27 member 3)
- SMC1A (structural maintenance of chromosomes 1A)
- SMNDC1 (survival motor neuron domain containing 1)
- STEAP1B (STEAP family member 1B)
- STIMATE (STIM activating enhancer)
- TACR1 (tachykinin receptor 1)
- TALDO1 (transaldolase 1)
- TANC2 (tetratricopeptide repeat, ankyrin repeat and coiled-coil containing 2)
- TANK (TRAF family member associated NFKB activator)
- THAP9 (THAP domain containing 9)
- TLCD3A (TLC domain containing 3A)
- UBQLN2 (ubiquilin 2)
- UGT8 (UDP glycosyltransferase 8)
- UNC93B1 (unc-93B1 regulator of TLR signaling)
- WASHC3 (WASH complex subunit 3)
- ZNF273 (zinc finger protein 273)
- ZNF646 (zinc finger protein 646)

Down-regulated or lower (145):
- STAT5B (signal transducer and activator of transcription 5B)
- CD84 (CD84 molecule)
- PRMT2IP (PRMT2 interacting protein)
- PRUNE1 (prune exopolyphosphatase 1)
- PSME2 (proteasome activator subunit 2)
- ESRRA (estrogen related receptor alpha)
- ATP8B4 (ATPase phospholipid transporting 8B4 (putative))
- MRM2 (mitochondrial rRNA methyltransferase 2)
- TEDC2 (tubulin epsilon and delta complex 2)
- CACNA1S (calcium voltage-gated channel subunit alpha1 S)
- ADCY1 (adenylate cyclase 1)
- APPBP2 (amyloid beta precursor protein binding protein 2)
- ACTR5 (actin related protein 5)
- GFI1B (growth factor independent 1B transcriptional repressor)
- CNIH1 (cornichon family member 1)
- GPLD1 (glycosylphosphatidylinositol specific phospholipase D1)
- DYNLL1 (dynein light chain LC8-type 1)
- ZC2HC1C (zinc finger C2HC-type containing 1C)
- AMBN (ameloblastin)
- H2BC8 (H2B clustered histone 8)
- DLK2 (delta like non-canonical Notch ligand 2)
- ABCE1 (ATP binding cassette subfamily E member 1)
- CALML4 (calmodulin like 4)
- HMG20B (high mobility group 20B)
- DKC1 (dyskerin pseudouridine synthase 1)
- AAK1 (AP2 associated kinase 1)
- DENR (density regulated re-initiation and release factor)
- ADO (2-aminoethanethiol dioxygenase)
- AKAP9 (A-kinase anchoring protein 9)
- BCAT1 (branched chain amino acid transaminase 1)
- C2CD2 (C2 calcium dependent domain containing 2)
- H2AC8 (H2A clustered histone 8)
- ARHGEF40 (Rho guanine nucleotide exchange factor 40)
- SLC35F6 (solute carrier family 35 member F6)
- CASP10 (caspase 10)
- GAS2 (growth arrest specific 2)
- OPLAH (5-oxoprolinase, ATP-hydrolysing)
- ERG28 (ergosterol biosynthesis 28 homolog)
- TMEM97 (transmembrane protein 97)
- GRK3 (G protein-coupled receptor kinase 3)
- GARNL3 (GTPase activating Rap/RanGAP domain like 3)
- ACOT7 (acyl-CoA thioesterase 7)
- AAGAB (alpha and gamma adaptin binding protein)
- PCM1 (pericentriolar material 1)
- LSR (lipolysis stimulated lipoprotein receptor)
- IKBKE (inhibitor of nuclear factor kappa B kinase subunit epsilon)
- EGFR (epidermal growth factor receptor)
- ATF7IP (activating transcription factor 7 interacting protein)
- CPSF1 (cleavage and polyadenylation specific factor 1)
- TIMM17B (translocase of inner mitochondrial membrane 17B)
- CDKL5 (cyclin dependent kinase like 5)
- CABP1 (calcium binding protein 1)
- AP3S2 (adaptor related protein complex 3 subunit sigma 2)
- RPN1 (ribophorin I)
- NGRN (neugrin, neurite outgrowth associated)
- FERMT2 (FERM domain containing kindlin 2)
- H3-3B (H3.3 histone B)
- PPIG (peptidylprolyl isomerase G)
- CSGALNACT2 (chondroitin sulfate N-acetylgalactosaminyltransferase 2)
- BACE2 (beta-secretase 2)
- HROB (homologous recombination factor with OB-fold)
- DAG1 (dystroglycan 1)
- ETF1 (eukaryotic translation termination factor 1)
- CHL1 (cell adhesion molecule L1 like)
- MELK (maternal embryonic leucine zipper kinase)
- CRYBB1 (crystallin beta B1)
- IDH2 (isocitrate dehydrogenase (NADP(+)) 2)
- BACH1 (BTB domain and CNC homolog 1)
- SMC4 (structural maintenance of chromosomes 4)
- AJAP1 (adherens junctions associated protein 1)
- MROH9 (maestro heat like repeat family member 9)
- CDH18 (cadherin 18)
- COG4 (component of oligomeric golgi complex 4)
- GMIP (GEM interacting protein)
- ELMO1 (engulfment and cell motility 1)
- ATP5MJ (ATP synthase membrane subunit j)
- ARMCX5 (armadillo repeat containing X-linked 5)
- CASP3 (caspase 3)
- CDC7 (cell division cycle 7)
- CNN3 (calponin 3)
- WASF3 (WASP family member 3)
- CDK2 (cyclin dependent kinase 2)
- FOLH1 (folate hydrolase 1)
- CNTLN (centlein)
- ACAT1 (acetyl-CoA acetyltransferase 1)
- EBP (EBP cholestenol delta-isomerase)
- AHCYL2 (adenosylhomocysteinase like 2)
- PTK2 (protein tyrosine kinase 2)
- SPR (sepiapterin reductase)
- CADM4 (cell adhesion molecule 4)
- GTF2A1 (general transcription factor IIA subunit 1)
- BTN3A1 (butyrophilin subfamily 3 member A1)
- ADAMTS2 (ADAM metallopeptidase with thrombospondin type 1 motif 2)
- CLDN11 (claudin 11)
- COL5A1 (collagen type V alpha 1 chain)
- CYP3A43 (cytochrome P450 family 3 subfamily A member 43)
- GTF2H4 (general transcription factor IIH subunit 4)
- AGBL5 (AGBL carboxypeptidase 5)
- DNAJC1 (DnaJ heat shock protein family (Hsp40) member C1)
- APAF1 (apoptotic peptidase activating factor 1)
- GRIN1 (glutamate ionotropic receptor NMDA type subunit 1)
- CLTCL1 (clathrin heavy chain like 1)
- GPATCH3 (G-patch domain containing 3)
- ARID1A (AT-rich interaction domain 1A)
- NTRK2 (neurotrophic receptor tyrosine kinase 2)
- KIFBP (kinesin family binding protein)
- GPR25 (G protein-coupled receptor 25)
- CALR (calreticulin)
- DNAJC9 (DnaJ heat shock protein family (Hsp40) member C9)
- GPX7 (glutathione peroxidase 7)
- DAXX (death domain associated protein)
- CAMSAP2 (calmodulin regulated spectrin associated protein family member 2)
- BMP1 (bone morphogenetic protein 1)
- CDC123 (cell division cycle 123)
- COPS8 (COP9 signalosome subunit 8)
- H2AZ2 (H2A.Z variant histone 2)
- DLX4 (distal-less homeobox 4)
- C6orf62 (chromosome 6 open reading frame 62)
- DHX34 (DExH-box helicase 34)
- CEACAM5 (CEA cell adhesion molecule 5)
- COL4A6 (collagen type IV alpha 6 chain)
- CACFD1 (calcium channel flower domain containing 1)
- CD6 (CD6 molecule)
- ARL1 (ARF like GTPase 1)
- ARFIP1 (ARF interacting protein 1)
- DEGS1 (delta 4-desaturase, sphingolipid 1)
- CES3 (carboxylesterase 3)
- CACNA1I (calcium voltage-gated channel subunit alpha1 I)
- ATP5PB (ATP synthase peripheral stalk-membrane subunit b)
- ANKRD27 (ankyrin repeat domain 27)
- COPB2 (coat protein complex I subunit beta 2)
- CASK (calcium/calmodulin dependent serine protein kinase)
- ASB1 (ankyrin repeat and SOCS box containing 1)
- CDC14A (cell division cycle 14A)
- OXCT1 (3-oxoacid CoA-transferase 1)
- GUCY1A2 (guanylate cyclase 1 soluble subunit alpha 2)
- ADD3 (adducin 3)
- HSPH1 (heat shock protein family H (Hsp110) member 1)
- ABCD1 (ATP binding cassette subfamily D member 1)
- GRAMD1C (GRAM domain containing 1C)
- HFE (homeostatic iron regulator)
- ADGRE3 (adhesion G protein-coupled receptor E3)
- DCTN5 (dynactin subunit 5)
- FLJ11292
- FGF18 (fibroblast growth factor 18)

Gene set: CPC006 A375 24H-pac 1-10.0
